Gene list: Single-Cell Healthy Donors Sle GSE163121 1
Species: Homo sapiens
Database: Enrichr library RNAseq Automatic GEO Signatures Human
Study: GSE163121
Set type: genes differentially expressed between conditions of a GEO RNA-seq study

Up-regulated or higher (250):
AAK1, ABHD4, AC003005.4, ACOT9, ADA, ADAM17, ADAM9, ADGRE5, AHI1, ALAS1, ALG13, ALPK2, AMZ2P1, APOL6, AQP9, ARID5A, ARMCX1, ARMCX3, ARPC5L, ATF3, ATP1B3, B3GNT2, BBC3, BORCS5, BTG3,
BTN2A1, C21orf91, C5AR1, CAND2, CARD19, CAVIN2, CCL3, CCL3L3, CCL4, CCL4L2, CCL5, CCRL2, CD300E, CDADC1, CENPBD2P, CEP152, CFAP20, CFAP45, CFP, CIB1, CIMAP1B, CKB, CLCN6, CLEC4E, CMC2,
COXFA4L3, CPD, CPT1A, CREM, CTH, CXCL2, CXCL3, CXCL8, CYP1B1, CYRIA, DDIT3, DDIT4, DDX11L10, DENND3, DNAJB4, DUSP16, DUSP3, DYNLT1, EHBP1L1, EHD4, ELF4, ELL2, EMD, EMP1, EPB41L3,
EREG, ERF, ETV5, EXOC3L2, FAM157A, FAM3C, FCAR, FCER1G, FCGR1A, FCGR1BP, FCGR2A, FCN1, FOSL1, FPR2, FTH1, G0S2, GABARAPL1, GALNT3, GBP3, GNA15, GP1BB, GP9, GPR35, H1-10, H2AJ,
HCAR3, HDC, HEG1, HELB, HIPK1, HMGCR, HMGCS1, HS3ST3B1, ICAM1, IDI1, IER3, IFI44, IFIT2, IFNG, IFNLR1, IL4I1, INSIG1, ITGB3, ITPRIP, IVNS1ABP, KBTBD8, KCTD9, KLF10, KLF4, KMT5C,
KPNA2, LILRA5, LMNA, LPCAT2, LRRC25, LTBP1, MAFF, MAFG, MAK, MAP1LC3A, MAP4K3, MCEMP1, MCL1, MPIG6B, MSMO1, MT2A, MYADM, NBPF26, NDUFA6, NDUFS5, NECAP1, NECTIN2, NFE2L2, NOD2, NR4A1,
NR4A2, NRIP3, OASL, PAM, PARP9, PCGF3, PDE4A, PDE6H, PEA15, PER1, PF4, PFKFB3, PGAP1, PGRMC1, PIKFYVE, PILRA, PLCXD2, PLEKHB2, PLXNB2, PNP, POLB, PPBP, PRKAR2B, PSPH, PSPHP1,
PSTPIP2, PTGES3P2, PTPN7, RAB20, RAB9A, RANBP2, RASGEF1B, RELT, RGCC, RGPD8, RILPL2, RNF11, RP11-326A19.5, RP11-577H5.5, RP11-77K12.1, RPL5P23, RYBP, SAR1A, SAT1, SCO2, SDCBP, SELENOI, SERPINB9, SERTAD3, SH2D1A,
SH3GL1, SLAMF1, SLC25A25, SLC31A2, SLC3A2, SLC8A1, SLFN11, SMIM3, SOCS6, SPAG9, SPARC, SRGN, STARD4, STAT1, STAT4, SYTL3, TCF7L2, THAP3, THBD, THBS1, TIGD3, TIPARP, TMBIM1, TMEM170B, TMEM70,
TNFAIP2, TNFRSF1A, TNIK, TPM4, TSPYL2, TUBB2A, TUBB6, TYMP, TYROBP, UBE2H, UBQLN1, USP37, VCAN, WIPF1, YWHAH, ZBTB43, ZCCHC2, ZCCHC8, ZFAND5, ZNF184, ZNF331, ZNF385A, ZNF503, ZNF540, ZNF571

Down-regulated or lower (250):
ABCA1, ABCG1, ABHD15, AC011330.5, AC098831.4, AGMAT, ALKBH8, AMER1, ANKS6, APOBEC3B, ARHGAP20, ARHGAP24, ARHGAP39, AXIN2, BDH1, BLCAP, BP-2189O9.2, C1QBP, CALHM6, CASK, CASP16P, CCDC106, CCDC112, CCDC85A, CCDC86,
CCR10, CCR9, CD1A, CD1C, CD24, CD27, CD79B, CDHR3, CHAD, CHCHD6, CHTF8, CNR1, COL18A1, CR1, CR2, CSGALNACT1, CTB-133G6.1, CTC-281F24.3, CXXC5, DBNDD1, DHRS4L2, DKC1, DNAJC11, DNM1P47, DNTT,
DPH5, DUS2, DUSP22, EIF2S3B, ELAC1, EMB, EML6, EPB41, EPHA4, EXD2, FAM111B, FAM117B, FAM153B, FAM156B, FAM177B, FAM86EP, FBLN2, FCRLA, FIG4, FUOM, GAMT, GAPT, GCOM1, GOLGA6L1, GPM6A,
GRHPR, GUCD1, GUSBP1, GUSBP3, GUSBP9, HCN3, HDHD5, HEATR5B, ICAM3, IGHV1-3, IGHV1-46, IGHV3-11, IGHV3-33, IGHV3-74, IGHV3OR16-8, IGKV1-12, IGKV1-37, IGKV2-24, IGLC6, IGLC7, IGLJ2, IGLV2-18, IGLV3-16, IGLV3-22, IGLV3-9,
IGLV6-57, IGLV7-43, IGLVI-70, IL7, INPP4B, ITFG2, KCNH2, KCNQ5, KLF8, KLHL14, KRT10, LAMA5, LAMC1, LANCL2, LHFPL2, LILRA4, LIMS2, LINC00680, LRP5, LRRC26, LRRC61, LSM6, LTB, LY86, MAGED4,
MAGED4B, MAML2, MARCHF1, MARCKSL1, METAP1D, MILR1, MMP28, MOB3B, MROH7, MRTFB, MRTO4, MSL3B, MT-CYB, MT-ND5, MT-ND6, MTCL1, MYC, MYO7B, NAGPA, NBPF13P, NCF1, NCF1C, NEIL2, NEK8, NIBAN3,
NIPAL2, NKX6-3, NLE1, NPIPA2, NT5DC1, NXPH4, OSBPL10, OSGEPL1, PACSIN1, PAPSS1, PATZ1, PAWR, PAX5, PCMTD2, PEG10, PEX10, PEX11G, PHC1, PIP5K1B, PLAAT2, PNOC, POLR1B, PPP1R9A, PRAMENP, PRDX2,
PRKDC, PRR19, PRR7, PTPRN2, RALB, RIOX2, RNF26, RP11-104G3.7, RP11-248C1.3, RP11-54I5.1, RP11-80H5.5, RP11-894J14.5, RPH3AL, RPL23AP82, RRP9, RTN4IP1, RWDD3, S1PR1, S1PR4, SAYSD1, SCN4A, SDR42E1, SEMA4B, SETP21, SHMT2,
SLC35B4, SMARCB1, SNRNP25, SNTG2, SNX22, SOX12, SPTBN2, STMN3, SUGCT, SYN3, SYT5, TBC1D9, TCTN1, TEAD2, TFAP4, THAP12P7, TIGD7, TLR9, TMEM245, TNFRSF17, TNNC2, TOMM20L, TRAP1, TRIM2, TRMT61A,
TSPAN13, TTC24, TTC27, TTC5, TUBB4A, TWNK, UBTF, USP40, USP46, VPREB1, VPREB3, VPS51, VRK1, VSIG1, WASF1, WDR4, WSCD2, XKR6, XRRA1, YWHAEP7, ZCCHC12, ZNF202, ZNF239, ZNF587P1, ZNF696
